CTCF (DataSet_04_005)
Homo sapiens, KnockTF

Method: differential expression after knockdown or knockout of a transcription factor or cofactor; direction is not given

Most changed genes, in the source's order (500):
SYCP3, PAH, SH3BP4, ZNF516, NGEF, PEX11A, DPPA4, ANKRD44, TMEM184A, EPS8, PDGFRB, PDE4D, FGD5, MTTP, ACOXL, NBEA, TDRD12, SNORA71B, BDH1, ITGA10, KLRK1, ALDH3A2, FARP1, SLC26A7, USHBP1,
HOXA3, LBP, SGCB, PLCD4, PDZK1, LOC100129138, IL1B, CAPN11, XAGE1B, CIDEC, HOXC11, FST, ZNF827, EPHB1, COL4A3, ATP8B5P, MYH7B, FBN3, PRKCG, RIC3, SBSN, N4BP2L1, SEMA3C, NLRC3, GLS2,
SLC2A10, SEC14L4, CA4, MYRIP, RASGRF1, PKD2L1, SOAT2, LINC02908, PPARG, DRC3, SDS, LAMC3, FRY, SLC1A2, ERN2, ZNF793, C2orf72, XKR9, SLC67A1-AS, PLEKHA6, MEIG1, DOCK10, DUSP6, CDH18, SORL1,
LOC100128398, MUC12, KDM4C, ORM1, KLF8, ACTC1, ABCC3, SCUBE2, KCNH3, PCDHGA9, PARD6G, OLAH, LYPD5, CGB2, SLC6A2, RASGEF1B, ADAD2, GIMAP8, COL8A2, PSORS1C1, FOXD1, NRP1, BIK, F10, POLR2J2,
MIP, ANKAR, RPL21P28, EFCAB5, MGC16275, A2M, DTX4, ARHGAP30, SLCO6A1, ART1, JAM2, MCTP1, HAL, FGF18, UTS2R, TP53TG3B, AKT3, THPO, SLC16A10, DNMT3L, ESPNL, PCBP3, CYP19A1, FER1L4, MSR1,
MS4A13, CORT, SLC4A4, GABBR2, ADCY2, APOC2, GNAT2, SMAD1, B4GALT6, FMO4, TTC22, MASP2, RASD2, DNAI1, CCNJL, NKD1, FNDC5, SLC1A7, NLRP7, SEMA3E, ZNF80, FAM9A, PLCXD2, SPIB, TRPC2,
CORIN, MLPH, DNAJB13, TG, RNF125, PDE6B, BCL2A1, XCL1, CCNB3, TRIM55, CXXC1P1, ABCC6P1, LTBP2, GBP4, ABI3BP, TAS2R19, RAPH1, CABLES1, ZNF415, DPYD, SULT1C4, SCARNA13, PLXNA2, LINC03040, CDH15,
REPS2, SLFN12, C20orf144, POPDC2, BCHE, NTRK3, PAX5, ITGAX, ZNF682, FBXO43, PCDHGA7, GABRG2, XPNPEP2, GRM1, SPMIP5, AQP2, RGPD8, BOLA1, CLUL1, MIAT, NLRP4, SCN8A, GOLGA8IP, CR2, CLMN,
NFAM1, PKD2, PRDM12, SCNN1A, CALCA, MYO15A, RFTN1, ZNF763, KCNJ4, SECTM1, HEG1, ARHGEF37, PMFBP1, TSNAXIP1, SLC22A13, CRIPTO, CEACAM1, H2BC14, RAB25, LYNX1, ATP8A1, GPNMB, GATA3, CXCL1, CADPS2,
ADAMTS2, TMEM40, CFHR3, EDA2R, OIT3, FHIP1A, RAPSN, NOD2, PRKCE, NSUN7, ALX1, DLL1, SPATA31J1, INMT, EID3, LTB, TEKT5, TGFBI, PGPEP1L, GPR132, MAGEB3, PLXDC1, TGFB2, NKPD1, RASD1,
FADS6, SCARNA2, H1-1, BTNL8, SYNE1, KIF26B, COL3A1, KCNE1, CCT8L2, AEBP1, CSH2, GPX5, MAN1C1, HHIPL2, LRRK1, WASF3, CNTNAP4, PROK2, FAM170B, GPR156, ZNF667, MYO5B, EPHA2, C4orf36, ZNF568,
ARHGEF35, ERC2, ZNF534, MYO1A, ZNF491, ABCC2, IMPG2, SUSD2, FLRT1, PLVAP, PRAM1, RNF144B, LRRTM1, KRT27, SCN5A, OR6A2, LSAMP, SCAMP5, PLPP4, EML6, LY6G5C, SELENOV, DCN, HHAT, MLC1,
JAML, TMPRSS5, HBA2, CXCL16, COL21A1, DUOX1, SKAP1, ODF2L, ABLIM3, FCGR1A, AMELX, GLB1L3, ARC, PLPP1, DSP, MAGEB4, CA3, RP1L1, RPLP0P2, PCDHGA12, C2orf15, TEKT3, TNFSF13B, TBC1D3B, PEDS1-UBE2V1,
FRMD1, DMRTC1B, ITGAL, MYOZ3, IGSF5, PEG10, SRCIN1, FBLIM1, COX7B2, OR2L1P, TFAP2A, SPATA9, VCAN, SYNE2, TRAF1, KCNK2, GABRR2, KIAA1549, CPNE5, DAGLA, TRPC3, OR2D2, SPINK4, ITGB3, TIGD4,
GUCY1B2, SLC22A17, FGF8, HPCA, PLSCR2, F2RL2, CX3CR1, TMEM105, CXorf49B, CXorf49, FAM131C, SSX7, BARX1, NXF3, SYNM, GREB1, GCKR, RAB34, ITIH2, LRFN3, DNAAF11, GOLM1, TEX12, SEMA3D, IRS1,
PCDHGA11, CDHR2, CES1P1, CYP2E1, SLC14A1, SIGLEC14, IFI27L2, DPY19L2, WWTR1, SYN2, JSRP1, ZFP42, MRGPRE, PRSS50, PCDHGB4, FHL1, ALS2CL, LARGE1, SLAMF9, MAP4K1, DDN, APOH, SCGN, UPB1, C1orf21,
ZNF790, TWIST1, S1PR1, CACNA1H, SERPINB5, MAL2, ZNF185, CEBPE, DNAI7, CPNE9, ITPR2, DMKN, PDZK1IP1, CUBN, KCNK6, AQP7, ITIH3, PKDCC, FAM161A, KANK3, RGPD5, AKAP13, RSAD2, GSTA4, CHKB-CPT1B,
RAD9B, SLC23A1, HMX2, GABRE, ADAM22, MAMLD1, ADRB1, CALCRL, ATP2B3, EPHA8, NLRC4, EFS, SLA2, RIMS4, CLEC4M, HAS1, CA9, CHRNE, AADAT, ARHGEF17, TBC1D30, IL5, ARG1, SLC25A2, DRC11,
CKAP4, STRA6, GCNT3, CNTN5, DPYSL4, SEPTIN14, KIT, EDA, GARIN4, GPR155, NPY1R, SLC7A3, HSPA12A, ANKDD1A, NKX3-1, KNDC1, TRAM1L1, CMKLR1, LRRN4CL, SH2D4B, SLIT3, ZSCAN5B, OCLN, DNM3, PEG3,
TOX, CAPN8, LOC440700, PAPOLB, RPSAP9, C12orf75, UPK3B, PCDHGB7, RTL1, CTSO, CALR3, FCGBP, OR2AG1, A1BG, NPM2, PRSS36, MLXIPL, HERC6, MYLK, FRMPD2, KLF2, SLC15A2, ABHD1, HLA-DPA1, APLNR
